# BRD-A31575449_-666_MCF7_24.0_h_10.0_um

Organism: Homo sapiens
Source: Harmonizome dataset LINCS L1000 CMAP Signatures of Differentially Expressed Genes for Small Molecules
Set type: small molecule perturbation
Association: gene-small molecule associations by differential expression of gene following small molecule perturbation
Measurement: gene expression by L1000 assay

Increased expression (17):
- 1060P11.3
- ALDOC (aldolase, fructose-bisphosphate C)
- DSP (desmoplakin)
- FXYD3 (FXYD domain containing ion transport regulator 3)
- G6PD (glucose-6-phosphate dehydrogenase)
- IL1RN (interleukin 1 receptor antagonist)
- LMO4 (LIM domain only 4)
- MAOA (monoamine oxidase A)
- NKX3-1 (NK3 homeobox 1)
- PPL (periplakin)
- S100A2 (S100 calcium binding protein A2)
- SAT1 (spermidine/spermine N1-acetyltransferase 1)
- SFN (stratifin)
- SLC2A6 (solute carrier family 2 member 6)
- TACSTD2 (tumor associated calcium signal transducer 2)
- TNFSF10 (TNF superfamily member 10)
- VEGFA (vascular endothelial growth factor A)

Decreased expression (17):
- ADH1B (alcohol dehydrogenase 1B (class I), beta polypeptide)
- ASPN (asporin)
- CCN1 (cellular communication network factor 1)
- CD36 (CD36 molecule (CD36 blood group))
- CD93 (CD93 molecule)
- CXCL12 (C-X-C motif chemokine ligand 12)
- DNAJB6 (DnaJ heat shock protein family (Hsp40) member B6)
- EIF5A (eukaryotic translation initiation factor 5A)
- FHL1 (four and a half LIM domains 1)
- G0S2 (G0/G1 switch 2)
- GALNT6 (polypeptide N-acetylgalactosaminyltransferase 6)
- GREM1 (gremlin 1, DAN family BMP antagonist)
- IFRD2 (interferon related developmental regulator 2)
- PECAM1 (platelet and endothelial cell adhesion molecule 1)
- RGS5 (regulator of G protein signaling 5)
- ROBO1 (roundabout guidance receptor 1)
- SPARC (secreted protein acidic and cysteine rich)
